Organism: Homo sapiens
Source: Harmonizome dataset LINCS L1000 CMAP Chemical Perturbation Consensus Signatures
Set type: small molecule perturbation
Association: gene-small molecule associations by differential expression of gene following small molecule perturbation
Measurement: gene expression by L1000 assay

Decreased expression (2):
GAPDH, CHMP4A

Set: BRD-K50748030
